cefotaxime-1389
Homo sapiens, Harmonizome dataset CMAP Signatures of Differentially Expressed Genes for Small Molecules

Set type: small molecule perturbation
Association: gene-small molecule associations by differential expression of gene following small molecule perturbation
Measurement: gene expression by microarray

Increased expression (99):
- AAK1 (AP2 associated kinase 1)
- ABCA11P (ATP binding cassette subfamily A member 11, pseudogene)
- ABLIM1 (actin binding LIM protein 1)
- ACP5 (acid phosphatase 5, tartrate resistant)
- ACVR1B (activin A receptor type 1B)
- ADORA3 (adenosine A3 receptor)
- AHI1 (Abelson helper integration site 1)
- AMFR (autocrine motility factor receptor)
- APBA2 (amyloid beta precursor protein binding family A member 2)
- ATF7IP2 (activating transcription factor 7 interacting protein 2)
- BCAM (basal cell adhesion molecule (Lutheran blood group))
- CAMK1G (calcium/calmodulin dependent protein kinase IG)
- CARD9 (caspase recruitment domain family member 9)
- CD177 (CD177 molecule)
- CDC42EP4 (CDC42 effector protein 4)
- CDK14 (cyclin dependent kinase 14)
- CDKL3 (cyclin dependent kinase like 3)
- CEP57 (centrosomal protein 57)
- CHST5 (carbohydrate sulfotransferase 5)
- CIDEC (cell death inducing DFFA like effector c)
- CLSPN (claspin)
- CNNM2 (cyclin and CBS domain divalent metal cation transport mediator 2)
- COPS2 (COP9 signalosome subunit 2)
- CYP2A6 (cytochrome P450 family 2 subfamily A member 6)
- CYSLTR2 (cysteinyl leukotriene receptor 2)
- DIP2C (DIP2 acetate--CoA ligase C (putative))
- DUS2 (dihydrouridine synthase 2)
- DYRK2 (dual specificity tyrosine phosphorylation regulated kinase 2)
- ENC1 (ectodermal-neural cortex 1)
- ENG (endoglin)
- EXOSC9 (exosome component 9)
- FAM162A (family with sequence similarity 162 member A)
- FBXO31 (F-box protein 31)
- FUT6 (fucosyltransferase 6)
- GABRR2 (gamma-aminobutyric acid type A receptor subunit rho2)
- GAST (gastrin)
- GIMAP5 (GTPase, IMAP family member 5)
- GLYR1 (glyoxylate reductase 1 homolog)
- H1-2 (H1.2 linker histone, cluster member)
- HAAO (3-hydroxyanthranilate 3,4-dioxygenase)
- HK2 (hexokinase 2)
- HLA-DOA (major histocompatibility complex, class II, DO alpha)
- HTR1B (5-hydroxytryptamine receptor 1B)
- HTT (huntingtin)
- ICAM1 (intercellular adhesion molecule 1)
- IFIT3 (interferon induced protein with tetratricopeptide repeats 3)
- INPP5B (inositol polyphosphate-5-phosphatase B)
- JUN (Jun proto-oncogene, AP-1 transcription factor subunit)
- KAT6B (lysine acetyltransferase 6B)
- MAPK8IP3 (mitogen-activated protein kinase 8 interacting protein 3)
- MARCKS (myristoylated alanine rich protein kinase C substrate)
- MBD5 (methyl-CpG binding domain protein 5)
- MED27 (mediator complex subunit 27)
- MRPL33 (mitochondrial ribosomal protein L33)
- MYCBP (MYC binding protein)
- NENF (neudesin neurotrophic factor)
- NFX1 (nuclear transcription factor, X-box binding 1)
- NMRK2 (nicotinamide riboside kinase 2)
- NPPA (natriuretic peptide A)
- ODF2 (outer dense fiber of sperm tails 2)
- OTULINL (OTU deubiquitinase with linear linkage specificity like)
- PALS2 (protein associated with LIN7 2, MAGUK p55 family member)
- PCDH7 (protocadherin 7)
- PCOTH (prostate and testis expressed opposite C1QTNF9B and MIPEP)
- PDK2 (pyruvate dehydrogenase kinase 2)
- PEG10 (paternally expressed 10)
- PGC (progastricsin)
- PHF24 (PHD finger protein 24)
- PIP5K1A (phosphatidylinositol-4-phosphate 5-kinase type 1 alpha)
- PLIN2 (perilipin 2)
- POLR3F (RNA polymerase III subunit F)
- PPIA (peptidylprolyl isomerase A)
- PRRC2C (proline rich coiled-coil 2C)
- RABL3 (RAB, member of RAS oncogene family like 3)
- RHOD (ras homolog family member D)
- RHPN1-AS1 (RHPN1 antisense RNA 1)
- RNF141 (ring finger protein 141)
- SAP18 (Sin3A associated protein 18)
- SARM1 (sterile alpha and TIR motif containing 1)
- SCNN1A (sodium channel epithelial 1 subunit alpha)
- SLC17A7 (solute carrier family 17 member 7)
- SLC49A3 (solute carrier family 49 member 3)
- SNAPC2 (small nuclear RNA activating complex polypeptide 2)
- STK3 (serine/threonine kinase 3)
- TAGLN3 (transgelin 3)
- TBC1D29P (TBC1 domain family member 29, pseudogene)
- TCTN1 (tectonic family member 1)
- TFR2 (transferrin receptor 2)
- TGIF2 (TGFB induced factor homeobox 2)
- TMEM242 (transmembrane protein 242)
- TMPO (thymopoietin)
- TNFRSF13B (TNF receptor superfamily member 13B)
- TRADD (TNFRSF1A associated via death domain)
- U2AF2 (U2 small nuclear RNA auxiliary factor 2)
- WHR1 (winged helix repair factor 1)
- WTAP (WT1 associated protein)
- YIPF2 (Yip1 domain family member 2)
- ZFTRAF1 (zinc finger TRAF-type and ring finger containing 1)
- ZNF609 (zinc finger protein 609)

Decreased expression (99):
ABHD14A ACTR8 ADAM15 AIDA ALPK1 BATF BCL10 CCDC25 CCNL2 CD2AP CEP170B CHORDC1 CPOX DBF4 DCTN4 DDX46 DLGAP5 DNAJB14 DPP3 EGLN2 ENTPD6 ERCC6 EXOC3 FAM174C FAM193B
FBXL4 FBXO5 FKTN FUBP3 GALNS GNG10 GOT2 GPS1 HDAC9 HP IFITM3 IL4R INTS9 IRF1 KIF15 KRCC1 KYAT3 LBR LMBR1L LTN1 LYSET MAGOHB MINDY1 NRGN NUDT9
OGDH OGFRL1 OR7E156P P2RY2 P2RY6 P3H1 PAFAH1B3 PAK1IP1 PDP1 PDSS2 PIBF1 PIN1 PNRC1 PODNL1 PTPN4 PWP2 RBMS3 RCBTB2 RFX7 RRN3 RRP9 SEC22A SIRT6 SLC25A24 SLC35H1
SLC39A1 SLC50A1 STARD8 STN1 SUN2 SUZ12P1 TAF15 TCTN2 TMEM14B TMEM267 TMEM53 TNFRSF12A TNKS2 TRMT11 TTPAL UBQLN4 VPS4B XRCC2 ZBED1 ZDHHC18 ZNF140 ZNF264 ZNF408 ZNF443
